Gene set: AB-13-HC37_1uM
Species: Homo sapiens
Database: Harmonizome dataset NIBR DRUG-seq U2OS MoA Box Gene Expression Profiles
Description: Dose=1uM, 2-{[4-(3-chloro-propoxy)-benzenesulfonyl]-(4-methoxy-benzyl)amino}-N-hydroxy-acetamide (Novartis, 9933062)
Link: https://pubchem.ncbi.nlm.nih.gov/compound/9933062
Set type: drug perturbation
Association: gene-drug perturbation associations by differential expression of gene following drug perturbation
Measurement: gene expression by RNA-seq

Increased expression (9):
RPL37, TMEM258, C19orf33, COX7C, ELOB, SSR4, RPS27, MRPL14, NME1

Decreased expression (5):
VANGL1, SEH1L, HNRNPA2B1, RING1, CRKL
